P0 Mettl3 14Nko Islets GSE149193 1
Mus musculus, Enrichr library RNAseq Automatic GEO Signatures Mouse

Study: GSE149193
Set type: genes differentially expressed between conditions of a GEO RNA-seq study

Up-regulated or higher (249):
Mrc1 Mapk10 Rac2 Rnf26 Rps2 Onecut2 Clu Spon1 Col5a1 Gpr179 Gucy1a1 Pbxip1 Wnt4 AC149090.1 Snrnp70 Gm20518 Aebp1 Hmcn1 Afap1l2 Cyfip2 Rpl23a Htra3 Ftl1 Rpl17 B2m
Nr2f2 Atp1a2 Ifitm1 Ptprc Gm10275 Ttc28 mt-Nd5 Fbn2 Rpsa mt-Co1 Tcf20 Mpeg1 S100a8 Spp1 Gpnmb Gm15500 Grn Psap Olfml2a Timp2 Aldh2 Insrr C1s1 Gm4149 Lrp1
Col7a1 Gstm1 Tnxb Mmp14 Cers6 Apoe Lox Muc4 Ptprd GM10800 Mtrnr2l7 Kif21b Acsl1 Adam9 Mylk Otof Cdh11 Rps16 Cxcl12 Cdh23 Ppib Sparc Ctsd Erdr1x C3
Ltbp3 Calr Srrm1 Fyb1 Gm26992 Dmbt1 Col5a2 Rpl9 Rpl13a Igsf10 Angptl2 Plin1 Fcgr3 Kif12 Tshz3 Map3k20 Col6a2 Gstp1 Ugt1a6a Prss53 Hmgcs2 Rpl36a Igfbp3 Rpl4 Rpl11
Fbn1 Leng8 Slit3 Nmnat1 Fmn2 Mxra8 Mid1 mt-Nd6 Gpc6 Kcnj8 Gabbr2 Pfkfb2 Peg10 Rps26 Ucp2 Zeb2 Lum Cacna1g Mtss2 Lcn2 RP23-9C19.1 Rpl21 Cp Arhgdib Plxdc2
Colec12 Rps24 Aoc3 Sema5a Gm12896 Egfr Dcn Slc7a2 Thbs2 Ucn3 Nfix Prpf40b Pdzrn3 Eef2 C4b Vcan Gm28437 Sulf2 Olfml3 Lpl Lmo4 Col1a1 Nfib Ptn Rpl19
Rcn3 Col12a1 Col3a1 Fth1 Islr Mgst1 Sesn3 Ltf Uba52rt Rpl23 Grip2 Tspyl2 RP23-402O17.1 Gcg Igf1 Rps4x Niban1 Kcna2 Coro1a Svep1 Cdh6 Itpr1 Lig1 Eef1a1 Sox6
Ppp1r1a Dennd2b Bicc1 Gria3 Bgn Sned1 Myl12b Apln Rplp0 Rpl27a Slc40a1 Mmp7 Ngp Mrc2 Smad9 C1ra Gabrp Serpinf1 Mpo Lamp1 C1qb H2-Q7 Plekhg6 Abi3bp BC100530
C1qc Nkd2 Gm15681 Creg1 Gm28661 Atp7a Lcp1 Ccdc80 Muc1 Maf Igfbp4 Gm2a Tnr Fn1 Tmsb4x Laptm5 Mmp2 Stfa1 H2-Q6 Fabp5 Prnd Ca3 Rps29 Fabp4 Hspa8
H2ac19 Tns3 Acta2 Gas6 Csf1r Mest Pdgfra Gdpd2 Mlec Rpl18a Fbp1 Ctsc Scd1 Notch2 Ccng1 Ltbp2 Gsn Gm12895 Col1a2 Cgnl1 Robo2 Rspo3 Cyp1b1 Col6a1

Down-regulated or lower (250):
Slc38a2, Aldh18a1, Cdh5, Iqgap2, Tspan13, Lrrc32, Nr4a1, Tor3a, Dusp4, Mapt, Hbb-bs, L1cam, Lamc1, Gch1, Aplnr, Sdk1, Plvap, Slc7a1, Chac1, Nnat, Rspo4, Arrdc3, Tnfrsf12a, Dgkg, Uchl1,
Cyp1a1, Ca10, Cd9, Slc3a2, Sgk1, Stat2, Pitpnm3, Pgm2l1, Vgf, Selenow, Ppy, Fam234a, Kif5a, Rnf103, Pck2, Epb41l5, Flt1, Selp, Tmem215, Psat1, Fhod3, Arap3, Pcsk1, Ocln, Gvin1,
Adgrf5, Phf10, Parva, Myct1, Ednrb, Pyy, Rpl3-ps1, Plxna3, Ciapin1, Stmn2, Gm2316, Oasl2, Krt18, Ero1a, Vwa5a, Sqstm1, Slc7a5, Trp53inp2, Col13a1, Slc2a5, Dstn, Mims2, Inpp5f, Syp, Gucy2c,
Akap6, Slco2a1, Sele, Irf6, Stxbp5l, Clec14a, Kctd12b, Tek, Stk40, Wdr35, Anxa5, Dnm3, Eif4ebp1, Dlk1, Sh2b3, Ndrg1, Vwf, F11r, Marchf4, Nr1d2, Plekha1, Calm1, Tmem130, Dlgap1, Ifit1,
Ins2, GM20388, Lars1, Ern1, Anxa11, Fgl2, Dusp1, Asns, Slc4a10, Pm20d1, Vil1, Atp8a1, Sema6d, Cd82, Mars1, Stk32b, Cemip2, Clic4, Amigo2, Eprs1, Pecam1, Ins1, Cd44, Fbxo21, Tubb2b,
Ifit3, Anxa4, Mmrn2, Meltf, Nebl, Gm20716, Myo1e, Gm42715, Iigp1, Igf1r, C1galt1, Cntn1, Slc12a2, Slco1a6, Hba-a1, Tmem181b-ps, Cyyr1, Ache, H2ac18, Flt4, Cd300lg, Tm4sf1, Eng, Stat1, Dennd11,
Tm4sf4, Plch1, Arhgap36, Ifit3b, Rigi, Gars1, Nr1d1, Sv2c, Slfn5, mt-Atp8, Kdr, Cmpk2, Itga5, Fem1b, Syn2, Iapp, Ifi205, Entpd3, Lrp4, Gm15459, Icam1, Lamc2, H2az1, Tagln2, Rnf213,
Emcn, Gbp2, Adgrl4, Epas1, Itpr3, Ptprb, Cars1, Ccdc162, Shmt2, Prodh2, Tmem65, Cldn4, Camk4, Thbs1, Krt8, Slc16a12, Ap3b2, Rsad2, Otub2, Cldn7, Xpot, Xaf1, Fam167a, Bdkrb2, Aars1,
Enpp2, Limch1, Zbed6, Parm1, Ubxn10, Irf7, Dynlt1b, Cxcl10, Myo5b, Krt7, mt-Co3, Tnc, Tinagl1, Gm45140, Elapor2, Ctrb1, Mthfd2, Atp2a3, Spock1, Hecw2, Dmpk, Prune2, Syne2, Brinp1, Cnot6l,
Prph, Hba-a2, Ppp1cb, Ace, Ifit2, Flnb, Gbp3, Cd164, Reln, Vip, Kcnb2, Slc1a4, Stc1, Bmp1, Tlr2, Epcam, Blnk, Cpe, Tars1, Nhsl1, Serpine1, Phgdh, Ndrg4, Rnh1, Rhpn2
